# CRCGN015_MCF10A_48H:G23

Organism: Homo sapiens
Source: Harmonizome dataset Carcinogenome Chemical Perturbation Carcinogenicity Signatures
Set type: small molecule perturbation
Association: gene-small molecule perturbation associations by differential expression of gene following small molecule perturbation
Measurement: gene expression by L1000 assay

4,8-dihydroxy-2-quinolinecarboxylic acid 33.29 um perturbation at 48 h in MCF10A (Carcinogenome)

Increased expression (23):
- MCOLN1 (mucolipin TRP cation channel 1)
- TLCD3A (TLC domain containing 3A)
- GATA3 (GATA binding protein 3)
- HS3ST2 (heparan sulfate-glucosamine 3-sulfotransferase 2)
- ABCF1 (ATP binding cassette subfamily F member 1)
- C1R (complement C1r)
- PLSCR3 (phospholipid scramblase 3)
- NOP2 (NOP2 nucleolar protein)
- MPHOSPH8 (M-phase phosphoprotein 8)
- CD8A (CD8 subunit alpha)
- NAGPA (N-acetylglucosamine-1-phosphodiester alpha-N-acetylglucosaminidase)
- PNPLA6 (patatin like domain 6, lysophospholipase)
- C1S (complement C1s)
- PRPF19 (pre-mRNA processing factor 19)
- COG7 (component of oligomeric golgi complex 7)
- RIOX1 (ribosomal oxygenase 1)
- PACSIN2 (protein kinase C and casein kinase substrate in neurons 2)
- STAB1 (stabilin 1)
- CXCL12 (C-X-C motif chemokine ligand 12)
- NPL (N-acetylneuraminate pyruvate lyase)
- NOL3 (nucleolar protein 3)
- QTRT1 (queuine tRNA-ribosyltransferase catalytic subunit 1)
- SIGLEC1 (sialic acid binding Ig like lectin 1)

Decreased expression (22):
PRPF4, REEP5, PLK2, KRT14, HERPUD1, PDLIM1, MSMO1, ANXA3, DCTN3, SLC16A4, SACM1L, SUZ12, RHOT1, POLE3, PSMB7, OSBPL9, ATP6V1G1, TMED1, LDHB, EDF1, GRHPR, ILK
